Organism: Homo sapiens
Source: Harmonizome dataset LINCS L1000 CMAP Chemical Perturbation Consensus Signatures
Set type: small molecule perturbation
Association: gene-small molecule associations by differential expression of gene following small molecule perturbation
Measurement: gene expression by L1000 assay

Increased expression (4):
SSBP2 AGRN FLRT3 NKIRAS2

Decreased expression (5):
- E2F2 (E2F transcription factor 2)
- MYH7 (myosin heavy chain 7)
- IDI2-AS1 (IDI2 antisense RNA 1)
- ANKMY1 (ankyrin repeat and MYND domain containing 1)
- PAK1 (p21 (RAC1) activated kinase 1)

Set: eltrombopag
